Gene set: CPC015 MCF7 6H-phentolamine hydrochloride-10.0
Species: Homo sapiens
Database: Enrichr library LINCS L1000 Chem Pert
Set type: genes differentially expressed after treatment with a drug or compound
Resource: https://clue.io/

Up-regulated or higher (21):
- ADCY2 (adenylate cyclase 2)
- AQP1 (aquaporin 1 (Colton blood group))
- ATP13A1 (ATPase 13A1)
- BAIAP3 (BAI1 associated protein 3)
- BRWD1 (bromodomain and WD repeat domain containing 1)
- C10orf95 (chromosome 10 open reading frame 95)
- CAPRIN1 (cell cycle associated protein 1)
- CASP1 (caspase 1)
- DICER1 (dicer 1, ribonuclease III)
- DNAJC9 (DnaJ heat shock protein family (Hsp40) member C9)
- IDUA (alpha-L-iduronidase)
- ITGB6 (integrin subunit beta 6)
- LYST (lysosomal trafficking regulator)
- MAP2K2 (mitogen-activated protein kinase kinase 2)
- MEIS3P1 (Meis homeobox 3 pseudogene 1)
- MT1G (metallothionein 1G)
- MTMR7 (myotubularin related protein 7)
- NBR1 (NBR1 autophagy cargo receptor)
- NCR3 (natural cytotoxicity triggering receptor 3)
- OR2S2 (olfactory receptor family 2 subfamily S member 2)
- PRB1 (proline rich protein BstNI subfamily 1)

Down-regulated or lower (8):
ACSBG1, BAHD1, CGGBP1, ERAP1, FGFR4, GATA3, GMFB, KRT31
